Gene set: ULK-101_NCI-H2030
Species: Homo sapiens
Database: Harmonizome dataset Tahoe Therapeutics Tahoe 100M Perturbation Atlas
Description: ULK-101 perturbation in NCI-H2030 cell line (Tahoe Therapeutics)
Set type: drug perturbation
Association: gene-drug perturbation associations by differential expression of gene following drug perturbation
Measurement: gene expression by RNA-seq

Increased expression (100):
- MT2A (metallothionein 2A)
- DOCK4 (dedicator of cytokinesis 4)
- PDE4D (phosphodiesterase 4D)
- SAMD4A (sterile alpha motif domain containing 4A)
- PITPNC1 (phosphatidylinositol transfer protein cytoplasmic 1)
- PLOD2 (procollagen-lysine,2-oxoglutarate 5-dioxygenase 2)
- ARIH1 (ariadne RBR E3 ubiquitin protein ligase 1)
- GBE1 (1,4-alpha-glucan branching enzyme 1)
- GRAMD1B (GRAM domain containing 1B)
- HIVEP2 (HIVEP zinc finger 2)
- AKAP12 (A-kinase anchoring protein 12)
- FAM107B (family with sequence similarity 107 member B)
- MACF1 (microtubule actin crosslinking factor 1)
- FMNL2 (formin like 2)
- SOD2 (superoxide dismutase 2)
- FNDC3B (fibronectin type III domain containing 3B)
- EGFR (epidermal growth factor receptor)
- ELL2 (elongation factor for RNA polymerase II 2)
- ZFAND3 (zinc finger AN1-type containing 3)
- ZSWIM6 (zinc finger SWIM-type containing 6)
- ITGA2 (integrin subunit alpha 2)
- NRG1 (neuregulin 1)
- ROBO2 (roundabout guidance receptor 2)
- RICTOR (RPTOR independent companion of MTOR complex 2)
- CXCL8 (C-X-C motif chemokine ligand 8)
- RB1CC1 (RB1 inducible coiled-coil 1)
- ZEB1 (zinc finger E-box binding homeobox 1)
- NFAT5 (nuclear factor of activated T cells 5)
- TRIO (trio Rho guanine nucleotide exchange factor)
- NEDD4L (NEDD4 like E3 ubiquitin protein ligase)
- VPS13B (vacuolar protein sorting 13 homolog B)
- SMOC1 (SPARC related modular calcium binding 1)
- ATXN1 (ataxin 1)
- TIMP1 (TIMP metallopeptidase inhibitor 1)
- NPM1 (nucleophosmin 1)
- SRGAP1 (SLIT-ROBO Rho GTPase activating protein 1)
- AGO2 (argonaute RISC catalytic component 2)
- MCL1 (MCL1 apoptosis regulator, BCL2 family member)
- ABL2 (ABL proto-oncogene 2, non-receptor tyrosine kinase)
- BNIP3L (BCL2 interacting protein 3 like)
- PTPRJ (protein tyrosine phosphatase receptor type J)
- MKLN1 (muskelin 1)
- BIRC6 (baculoviral IAP repeat containing 6)
- DSCAM (DS cell adhesion molecule)
- HERC4 (HECT and RLD domain containing E3 ubiquitin protein ligase 4)
- MAP4K4 (mitogen-activated protein kinase kinase kinase kinase 4)
- NUMB (NUMB endocytic adaptor protein)
- SVIL (supervillin)
- THSD4 (thrombospondin type 1 domain containing 4)
- ABTB2 (ankyrin repeat and BTB domain containing 2)
- BMP6 (bone morphogenetic protein 6)
- IL6 (interleukin 6)
- NAV3 (neuron navigator 3)
- CCL5 (C-C motif chemokine ligand 5)
- ERRFI1 (ERBB receptor feedback inhibitor 1)
- IMMP2L (inner mitochondrial membrane peptidase subunit 2)
- CTBP2 (C-terminal binding protein 2)
- KYNU (kynureninase)
- SFPQ (splicing factor proline and glutamine rich)
- EPG5 (ectopic P-granules 5 autophagy tethering factor)
- DOCK5 (dedicator of cytokinesis 5)
- GOLGB1 (golgin B1)
- PPP1R15A (protein phosphatase 1 regulatory subunit 15A)
- EEF1A1 (eukaryotic translation elongation factor 1 alpha 1)
- PPFIBP1 (PPFIB scaffold protein 1)
- ARID1B (AT-rich interaction domain 1B)
- SPIRE1 (spire type actin nucleation factor 1)
- DIP2B (DIP2 acetate--CoA ligase B (putative))
- FGD6 (FYVE, RhoGEF and PH domain containing 6)
- USP34 (ubiquitin specific peptidase 34)
- SPOCK1 (SPARC (osteonectin), cwcv and kazal like domains proteoglycan 1)
- GPRC5A (G protein-coupled receptor class C group 5 member A)
- SIPA1L1 (signal induced proliferation associated 1 like 1)
- COXFA4L3 (cytochrome c oxidase associated subunit FA4L3)
- AGAP1 (ArfGAP with GTPase domain, ankyrin repeat and PH domain 1)
- AHNAK (AHNAK nucleoprotein)
- FLNB (filamin B)
- PCBP2 (poly(rC) binding protein 2)
- TNFAIP8 (TNF alpha induced protein 8)
- ASCC3 (activating signal cointegrator 1 complex subunit 3)
- YAP1 (Yes1 associated transcriptional regulator)
- PSEN1 (presenilin 1)
- RUNX1 (RUNX family transcription factor 1)
- CD44 (CD44 molecule (IN blood group))
- ASAP1 (ArfGAP with SH3 domain, ankyrin repeat and PH domain 1)
- COPA (coat protein complex I subunit alpha)
- PUM2 (pumilio RNA binding family member 2)
- AGO3 (argonaute RISC catalytic component 3)
- JMJD1C (jumonji domain containing 1C)
- SON (SON DNA and RNA binding protein)
- RABGEF1 (RAB guanine nucleotide exchange factor 1)
- HELZ (helicase with zinc finger)
- CYTH1 (cytohesin 1)
- RALGAPA1 (Ral GTPase activating protein catalytic subunit alpha 1)
- NEK7 (NIMA related kinase 7)
- SPAG9 (sperm associated antigen 9)
- COG5 (component of oligomeric golgi complex 5)
- ATP11A (ATPase phospholipid transporting 11A)
- RNF216 (ring finger protein 216)
- BCAR3 (BCAR3 adaptor protein, NSP family member)

Decreased expression (100):
- GAPDH (glyceraldehyde-3-phosphate dehydrogenase)
- HSP90AA1 (heat shock protein 90 alpha family class A member 1)
- FTL (ferritin light chain)
- PTMA (prothymosin alpha)
- TMSB10 (thymosin beta 10)
- ACTG1 (actin gamma 1)
- IGF2 (insulin like growth factor 2)
- PM20D1 (peptidase M20 domain containing 1)
- NQO1 (NAD(P)H quinone dehydrogenase 1)
- CYP1B1 (cytochrome P450 family 1 subfamily B member 1)
- TFPI2 (tissue factor pathway inhibitor 2)
- POTEF (POTE ankyrin domain family member F)
- PABPC1 (poly(A) binding protein cytoplasmic 1)
- FGB (fibrinogen beta chain)
- BASP1 (brain abundant membrane attached signal protein 1)
- HSP90B1 (heat shock protein 90 beta family member 1)
- RPL35A (ribosomal protein L35a)
- TOP2A (DNA topoisomerase II alpha)
- CAVIN1 (caveolae associated protein 1)
- NUCKS1 (nuclear casein kinase and cyclin dependent kinase substrate 1)
- PFN1 (profilin 1)
- HMGA1 (high mobility group AT-hook 1)
- IGFBP4 (insulin like growth factor binding protein 4)
- TPT1 (tumor protein, translationally-controlled 1)
- TPM4 (tropomyosin 4)
- RTN4 (reticulon 4)
- PDIA3 (protein disulfide isomerase family A member 3)
- VIM (vimentin)
- SERF2 (small EDRK-rich factor 2)
- PDE8A (phosphodiesterase 8A)
- EGR1 (early growth response 1)
- MAP1LC3B (microtubule associated protein 1 light chain 3 beta)
- CALM2 (calmodulin 2)
- EIF4A1 (eukaryotic translation initiation factor 4A1)
- GNAS (GNAS complex locus)
- RPS29 (ribosomal protein S29)
- PLS3 (plastin 3)
- SRGN (serglycin)
- RPS21 (ribosomal protein S21)
- RPL8 (ribosomal protein L8)
- PABPN1 (poly(A) binding protein nuclear 1)
- DEK (DEK proto-oncogene)
- TUBB (tubulin beta class I)
- HSPA5 (heat shock protein family A (Hsp70) member 5)
- RBM25 (RNA binding motif protein 25)
- MKI67 (marker of proliferation Ki-67)
- KPNB1 (karyopherin subunit beta 1)
- HMGB1 (high mobility group box 1)
- VDAC1 (voltage dependent anion channel 1)
- RPL19 (ribosomal protein L19)
- TM4SF1 (transmembrane 4 L six family member 1)
- NTN4 (netrin 4)
- RPS23 (ribosomal protein S23)
- RHOA (ras homolog family member A)
- MYL12A (myosin light chain 12A)
- YWHAB (tyrosine 3-monooxygenase/tryptophan 5-monooxygenase activation protein beta)
- TPI1 (triosephosphate isomerase 1)
- TAGLN2 (transgelin 2)
- PKM (pyruvate kinase M1/2)
- PA2G4 (proliferation-associated 2G4)
- FGG (fibrinogen gamma chain)
- MYL12B (myosin light chain 12B)
- PPP3CA (protein phosphatase 3 catalytic subunit alpha)
- YY1 (YY1 transcription factor)
- FKBP10 (FKBP prolyl isomerase 10)
- LMNA (lamin A/C)
- SCD (stearoyl-CoA desaturase)
- CITED2 (Cbp/p300 interacting transactivator with ED-rich tail 2)
- S100A10 (S100 calcium binding protein A10)
- UQCRB (ubiquinol-cytochrome c reductase binding protein)
- ZFHX3 (zinc finger homeobox 3)
- HNRNPD (heterogeneous nuclear ribonucleoprotein D)
- NEGR1 (neuronal growth regulator 1)
- CALR (calreticulin)
- TMEM123 (transmembrane protein 123)
- ATP5F1B (ATP synthase F1 subunit beta)
- CCNL1 (cyclin L1)
- ZMYND8 (zinc finger MYND-type containing 8)
- LAMB1 (laminin subunit beta 1)
- RPL38 (ribosomal protein L38)
- RSL1D1 (ribosomal L1 domain containing 1)
- BICC1 (BicC family RNA binding protein 1)
- SLC38A2 (solute carrier family 38 member 2)
- ANLN (anillin, actin binding protein)
- MIS18BP1 (MIS18 binding protein 1)
- ENAH (ENAH actin regulator)
- ATP1B3 (ATPase Na+/K+ transporting subunit beta 3)
- RAN (RAN, member RAS oncogene family)
- CAPZA1 (capping actin protein of muscle Z-line subunit alpha 1)
- RPL13A (ribosomal protein L13a)
- PPIB (peptidylprolyl isomerase B)
- RPL11 (ribosomal protein L11)
- LDHB (lactate dehydrogenase B)
- ATP5F1E (ATP synthase F1 subunit epsilon)
- RPS24 (ribosomal protein S24)
- TPM1 (tropomyosin 1)
- ITGB1 (integrin subunit beta 1)
- ANKRD28 (ankyrin repeat domain 28)
- RPS6 (ribosomal protein S6)
- CCT4 (chaperonin containing TCP1 subunit 4)
